Gene list: Mouse spleen 4 months vs 9 months GSE13148 aging:344
Species: Mus musculus
Database: Enrichr library Aging Perturbations from GEO
Study: GSE13148
Set type: genes differentially expressed between older and younger samples
Resource: http://www.ncbi.nlm.nih.gov/geo/

Up-regulated or higher (134):
3830408C21Rik, Sec14l2, Ifna1, Ackr1, Ap1m2, Slc6a9, Asb11, Emcn, Gm3892, Ermap, Slfn3, 9230109A22Rik, Slc38a5, Herpud1, 2310047D07Rik, Cd59a, Ankle1, Actl7b, Dlk1, Adamts16, Tspan33, 1700014B07Rik, 5830456J23Rik, Fen1, Trim10,
AI507597, Ptx4, Abcg4, Fanci, D15Wsu126e, Bcl2l15, Slc25a38, Tspo2, E130116L18Rik, Tnfsf4, Uhrf1, Lce3c, Cenpn, Cxcl17, Zfp652, Mboat2, Mtfp1, Pklr, Fut4-ps1, Espl1, Klf1, Fn3k, 4930563E22Rik, Plekhs1, Klk4,
Pla2g12a, Ccne1, 4933406C10Rik, Btnl10, Tex19.2, Eppk1, Pkhd1l1, H1f9, Blm, Krt5, Hmgb3, Ank1, Krt222, Hepacam2, Orc1, Krt33b, Gp2, Tcl1b3, Wdhd1, 2310029O18Rik, Erdr1x, Slc7a5, 4930455C13Rik, Flicr, Mela,
Dhrs11, Gm5879, Rrm2, Rap1gap, 4930465K10Rik, Kcnj13, Pou2af2, Baiap3, LOC100041885, Slc39a4, Sspo, LOC664787, Pdia2, GM6453, Actr3b, Rhox2a, Cdc6, Mup2, Zglp1, St8sia5, Rhd, Asns, Wipf3, Cenpm, Depp1,
A930004J17Rik, Ndufb4, Rec8, Pole, Vmn2r1, Pabpc4, Apon, 4921506L19Rik, D8Ertd51e, Slfn4, 2310007J06Rik, 5830407E08Rik, 1700063K16Rik, Dtl, Kel, Calb2, 4930526F13Rik, Gm3579, Kcnn3, Stard10, Spink8, 8430426J06Rik, Hcrtr2, Xk, 1700003E16Rik,
Icam4, Gzmm, Mns1, 6330575P09RIK, Tk1, Ly6k, Slc43a1, Cldn13, Clcn2

Down-regulated or lower (466):
1110018F16Rik, 1110046J04Rik, 1110059G02Rik, 2010315B03Rik, 2210406H18Rik, 2310047K21Rik, 2310076G05Rik, 2610019N06Rik, 2610021A01Rik, 2810455D13Rik, 2900054C01Rik, 3110035C09Rik, 3110047M12Rik, 3110073H01Rik, 4732440D04Rik, 4921509J17Rik, 4930550C14Rik, 4933431K14Rik, 5430414B19Rik, 5530402H23Rik, 5830453J16Rik, 6230424C14Rik, 9930012K11Rik, A130071D04Rik, A430108E01RIK,
Abca8a, Abi3bp, Ablim3, Adgb, Adgrb2, Adh1, Adipoq, Agmo, AI465300, AI504432, AI661384, Aicda, Prg3, Aim2, Aldh1a2, Aldh6a1, Alg13, Alox12, Amy2a4, Angpt1, Arg1, Arhgap20, Arhgap5, Arhgap6, Arl6,
Armcx1, Arxes2, Bnc1, Aspa, Atf3, Atp6v0d2, Atp8b1, AW046287, B230337E12Rik, B3galnt1, B4galt4, B830007D08Rik, Baiap2l1, Bambi, BC080696, Bex1, Bhlhb9, Bicra, Bpnt2, Brwd3, C1qtnf7, C3ar1, C79468, Ca3, Cadm4,
Capn3, Casp12, Casp8ap2, Cass4, Cavin2, Cckar, Ccnj, Cd200r1, Cd200r4, Cd209b, Cd27, Cd2ap, Cd69, Cdc50a, Cdh1, Cdh11, Cdh2, Cdo1, Cep170, Cfd, Cfh, Chil3, Chm, Chp2, Chtf8,
Clec1b, Clec2d, Clec5a, Cma1, Col3a1, Col8a2, Colec12, Copg2, Cpa3, Cpe, Crim1, Crisp3, Crispld1, Csgalnact1, Csgalnact2, Csrnp2, Csrp2, Ctbp2, Ctla2b, Cxcl2, Cxcl5, Cxcr6, Cyp2f2, Cyp51, D030029J20Rik,
D5Ertd798e, Dapl1, Dct, Dennd4c, Dhrs3, Diaph2, Dlg3, Dmkn, Dmxl1, Dpt, Dpy19l4, Dse, Dsel, Dubr, E230008J23Rik, Ear1, Ear12, Ear3, Efcab7, Efemp1, Egr2, Eml1, Eno2, Epha3, Epx,
Esm1, Eya2, F3, F5, Fabp7, Fam110b, Fam199x, Fbxl2, Fcer1a, Fhod3, Flrt2, Fmnl2, Fmo5, Fnbp1l, Fnip1, Frem1, Fxyd6, Gask1b, Gata3, Gbe1, Gca, Gchfr, Gcsam, Gdf10, Gfi1,
Ggh, Gm11346, Gm11772, Gm14419, GM20249, Gmpr, Gnai1, Gnaz, Gp1ba, Gp5, Gp9, Gpc3, Gpm6a, Gpnmb, Gpr174, Gpr31b, Gpr34, Gramd1c, Gsta1, Gucy1b1, Gzma, H2-Q6, H3c14, H4c8, Hal,
Hnmt, Homez, Hpgds, Hspa1a, Hspa1b, Hycc2, Ibtk, Id4, Idi1, Ifi202b, Ifit1bl1, Ift70b, Ift74, Igfbp6, Ighg, Igip, Igk-V21, Igkv4-55, Igkv6-20, Igsf6, Il6, Il7, Il7r, Insig1, Iqschfp,
Irag1, Itga6, Itgb3, Itgb8, Itgbl1, Itpripl2, Jdp2, Kazald1, Kctd12b, Kdelr1, Kif5b, Klf4, Klhl29, Klhl4, Klhl7, Klra2, Klra3, Klrc1, Klrd1, Krt19, L3hypdh, Ldb2, Lef1, Lgalsl, LOC100504348,
LOC100505009, LOC100505062, Lpl, Lratd1, Lrrn4, Lrp12, Lrp4, Lrrc58, Lrrc75a, Lrrc75b, Lrrcc1, Lum, Ly75, Ly96, Lysmd3, Lyve1, Mab21l3, Matn2, Max, Mbtps2, Mcf2l, Mcpt4, Mcpt8, Mex3b, Mex3d,
Mfap3l, Mgp, Mgst2, Mlana, Mmp12, Mmp13, Mmp19, Mmrn1, Mob1b, Mogat2, Pfn2, Mrgprb1, Ms4a2, Ms4a4d, Msln, Nbea, Nbeal1, Ncr1, Nhsl2, Nlk, Notch3, Npy, Nr2f1, Ear2, Nrgn,
Nxt2, Ogn, Oit3, Olfm4, Olr1, Osbpl8, Osr1, Pabpc4l, Pakap, Pcdhb17, Pcdhb3, Pcp4l1, Pde5a, Pdgfrb, Pdk4, Pdp1, Pdpn, Pglyrp2, Pgm2l1, Phactr2, Phlda1, Phldb2, Pkia, Pla2g4a, Plxdc2,
Ccn3, Pmaip1, Pmel, Ppp1r14a, Prex2, Prg2, Prg4, Prkg1, Prokr2, Ptgds, Ptgir, Pura, Pxylp1, Qser1, Rab27b, Rai2, Raly, Rasa2, Rbbp9, Rbm46, Rbpms2, Rgs13, Rgs18, Rhoj, Rhou,
Rnd2, Rnf125, Rnf128, Rnf138, Rnf152, Rnf180, Rnft1, Ro60, Rp2, Rsl1, Rspo1, S1pr5, Samtor, Sardh, Scara5, Scg5, Sema3c, Sema3d, Sema3g, Serpina1a, Serpina1b, Serpinb2, Serpine2, Sertad4, Sgcd,
Spp1, Sh2d1a, Sh3bgrl2, Shroom4, SIGLEC5, Slamf1, Slc16a7, Slc18a2, Slc25a23, Slc35d3, Slc36a4, Slc6a4, Slc7a8, Slco4c1, Snhg14, Snx13, Socs6, Xdh, Sowahc, Spin4, St18, Sucnr1, Tasl2, Tasor, Tdrp,
Tesc, Tex15, Tfpi2, Tgfb1i1, Thrsp, Timp1, Tmem170b, Tmem178, Tmem255a, Tmem35a, Tmem45a2, Tmem47, Tmx3, Tnik, Tpd52l1, Tppp, Trappc2, Trat1, Treml1, Trgv3, Trgv4, Trim63, Trpc6, Tspan12, Tubb1,
Tubb2a-ps2, Tubb2b, Twist1, Tyr, Tyrp1, Ube2v2, Ubtd2, Upk3b, Uprt, Vamp7, Vegfc, Vgll3, Vsig4, Vwf, Wnt5a, Wt1, Wtip, Xist, Ythdc2, Zbtb41, Zfp1006, Zfp105, Zfp119b, Zfp141, Zfp229,
Zfp281, Zfp317, Zfp386, Zfp51, Zfp53, Zfp62, Zfp65, Zfp654, Zfp748, Zfp760, Zfp799, Zfp85, Zfp935, Zfp958, Zfp960, Zfyve16
